Gene list: BRD-K75308990_-666_MCF7_24.0_h_10.0_um
Species: Homo sapiens
Database: Harmonizome dataset LINCS L1000 CMAP Signatures of Differentially Expressed Genes for Small Molecules
Set type: small molecule perturbation
Association: gene-small molecule associations by differential expression of gene following small molecule perturbation
Measurement: gene expression by L1000 assay

Increased expression (19):
1060P11.3, ADM, BEX1, DDIT4, FOSL1, GADD45A, H1-2, H2AC6, H2BC21, HMOX1, IER5, ITGA4, PIK3R3, PLCB4, PLK2, PODXL, PPP2R5E, RND3, SLC26A2

Decreased expression (30):
ASPM CCNA2 CDK1 CFH CRYBG1 DTL FANCI H4C3 HLF IGL KIF2C MAD2L1 MELK MEOX2 MSMO1 PBK POLE2 POSTN PRC1 RAD51AP1 RNASE4 RRM2 SPP1 SQLE SUV39H1
TNFSF10 TOP2A UBE2C WEE1 ZWINT
